Rnai Viability Ews-Fli1 Positive GSE73092 1
Homo sapiens, Enrichr library RNAseq Automatic GEO Signatures Human

Study: GSE73092
Set type: genes differentially expressed between conditions of a GEO RNA-seq study

Up-regulated or higher (250):
ABTB2, ACBD3, ADAM17, ADPGK, AIRIM, ALDH18A1, ALG2, ANKIB1, APOL2, APOL6, ARFGAP1, ASB13, ATRN, B3GNT9, BEND3P1, BET1L, BMP2K, BOC, BPNT2, BRD10, C17orf107, C2CD2, C2orf69, CALU, CAPN7,
CASP7, CCDC9, CCNK, CDC42EP1, CDH4, CELSR1, CHCHD3, CHIC1, CHPF, CHPF2, COL5A1, COPA, COPB2, COPG1, CREB3, CSNK1G2, CTDNEP1, CUL7, DCP2, DCUN1D3, DEDD2, DERL1, DESI2, DHCR7, DNAJB11,
DNAJC25, DRAM1, DUSP16, DUSP8, ECE1, ECE2, EIF2AK1, EIF2AK3, ENTPD7, ERC1, ERP44, FAM114A1, FAM53C, FKBP10, FRAT2, FSTL1, GALNT4, GCC2, GGCX, GID4, GNPNAT1, GOLGA5, GOLGB1, GOLIM4, GON7,
GORASP2, GPR180, GPX8, HBP1, HMGN1, HOXB9, HP1BP3, HSPG2, IKBIP, INSR, IRF1, ISOC1, ITGB8, JMY, KCNJ4, KDELR3, LDLRAD3, LGALSL, LIG3, LIN28B, LIN7C, LINC02693, LMAN1, LMF2, LOXL2,
LRP12, LRRC8D, MAGED2, MAGED4, MAGEH1, MAML2, MAP4K3, MARCKS, MBD6, MBTD1, MBTPS2, MED8, MFSD2A, MIA3, MIGA1, MINAR1, MINPP1, MKRN1, MLXIP, MON2, MORF4L1, MYDGF, MYO1C, NIBAN1, NPRL3,
NT5DC2, NUCB2, NUDT21, NUS1, OCRL, OGFRL1, OSBPL2, P3H1, P4HB, PAPPA, PDCD4, PDIA3, PDIA6, PGM3, PGRMC2, PI4K2B, PITPNM2, PLK2, PLPP5, PMM2, PNRC1, PNRC2, POFUT2, POLE3, POLR3D,
PRDX4, PRRC1, PYCR1, R3HDM2, RAB11FIP1, RAB42, RBAK, RBCK1, RCN1, RHOA, RHOB, RHOBTB1, RHOQ, RMDN3, RNF38, RPN1, RRBP1, RUFY2, RUSF1, SEC13, SEC24A, SEC24D, SELENOF, SELENOM, SH3YL1,
SIX5, SKIL, SLC12A4, SLC1A1, SLC30A5, SLC31A1, SLC35A2, SLC35F6, SLC37A3, SLC39A13, SLC39A7, SLC41A2, SMIM15, SPARC, SPTY2D1, SRP54, SRPRA, SSU72, STK38, STT3A, STT3B, STX6, SYVN1, TADA2B, TAF13,
TBC1D22B, TECPR2, TGFB2, TMED10, TMED2, TMED3, TMED7, TMED9, TMEM181, TMEM214, TMEM243, TMEM268, TMEM39A, TNRC6A, TRIM44, TTC3, TXNDC11, TXNDC5, UBXN8, UFM1, UGCG, UHMK1, UVSSA, WASF3, WNT5B,
WWC2, XRN1, YIF1A, YIF1B, YIPF2, YIPF5, YKT6, ZBTB43, ZDHHC16, ZFP37, ZNF140, ZNF217, ZNF239, ZNF25, ZNF263, ZNF268, ZNF274, ZNF550, ZNF587, ZNF652, ZNF766, ZNF773, ZNF805, ZNF83, ZNF841

Down-regulated or lower (250):
ABC13-48559800H2.1, ABCA8, ABI3, ACTN4, ACYP1, ADRB3, AF011889.5, AGPAT1, AGTRAP, AK7, AMDHD2, ANXA6, AP2S1, APOLD1, ARB2A, ARHGAP18, ARHGDIA, ARHGDIB, ARMC6, ARMC8, ATAT1, ATE1, ATP5MC1, ATP5MG, ATP6V0A1,
ATP6V0D1, B3GAT3, BASP1, BCKDHB, BLVRB, C11orf98, C8orf58, CACNA1G, CAPN5, CARHSP1, CCDC150P1, CCNB1IP1, CD99P1, CELF1, CEP43, CHM, CHN2, CMTM6, CNP, COPS7A, COX20, COX6A1, CPB2, CRMP1, CSMD3,
CT476828.11, CT476828.22, CYB5R5, CYSLTR2, DAPK2, DCK, DCTN4, DHX33, DKC1, DLX1, DLX2, DTNA, DYNLL1, ECSIT, EEF1E1, ENO2, EPN2, ETV4, EXOC6B, EXTL3, FAABTP, FAM161A, FAM162A, FHOD1, FRG2,
FRMD3, FRMD4A, FUBP1, G3BP2, GAP43, GBA1LP, GGA1, GM2A, GPRASP2, GPSM3, GRP, GSTA4, HLA-DOB, HSPA8, HYCC1, ID2, ID3, IDS, IFT81, IL9RP3, IPO5, KALRN, KANK2, KCTD9, KHK,
KIAA0513, KLHL26, KYAT1, LHX4, LIMA1, LINGO1, LIPH, LPAR4, LRRC28, LRRC4, LRRC40, LRRC8C, LRWD1, MAFB, MAP1A, MAP2, MAP2K5, MAPDA, MCUR1, MGAT4B, MKKS, MRPL22, MRPL9, MTCH1, MYH15,
MYL12B, NAF1, NCKAP1L, NDRG3, NDUFS3, NRN1, NTAQ1, NTRK1, NUDT5, OAZ1, ODC1, OGDH, OSBPL1A, PAQR6, PDSS1, PDZD11, PECR, PHF14, PHOSPHO1, PHTF1, PIERCE1, PIN4, PIP4K2A, PITPNM1, PKIA,
PLCXD1, PLEKHO2, PLS3, PPME1, PPP1CA, PPP1R7, PPP2R1A, PRKCB, PROKR1, PROSER2, RAB31, RAET1E, RBM18, RBM38, RCBTB1, RFESD, RGS2, RGS4, RHEBP2, RIMS1, RNF114, RNF40, RP11-343C2.11, RP11-673C5.1, RP3-403A15.5,
RP4-740C4.5, RPL32, RPL36A-HNRNPH2, RPL4, RPL41P2, RPL8, RPS19BP1, RPS26, RPS4X, RPS5, RPS6KA4, RUVBL1, SAMD9L, SARM1, SCEL, SELENOH, SEPTIN9, SERTAD2, SF3B2, SH3BP4, SH3KBP1, SHC1, SHF, SHROOM2, SHROOM4,
SHTN1, SLC25A17, SLC25A22, SLC6A16, SLC9A8, SLU7, SMAD6, SMAP2, SMIM3, SNAP23, SNAPC3, SORD, SORD2P, SPP1, SPRTN, SRPX2, STXBP4, SURF2, TAMALIN, TAOK3, TBC1D13, TBCC, TBCE, TBKBP1, TGFBRAP1,
THBS3, TIPIN, TM2D3, TMEM100, TMEM233, TMX3, TPP1, TTC23, TUFM, UBA3, UBQLN2, USP28, UTS2, VAMP7, VAX1, VCL, VIPAS39, VPS26B, VPS4A, WSB1, YTHDF3, ZFTA, ZMIZ1, ZNF219, ZNF589
